Organism: Homo sapiens
Source: Harmonizome dataset CMAP Signatures of Differentially Expressed Genes for Small Molecules
Set type: small molecule perturbation
Association: gene-small molecule associations by differential expression of gene following small molecule perturbation
Measurement: gene expression by microarray

Increased expression (99):
PLA2G2A CDC42BPA PTAFR EXD3 NOS1AP PRUNE2 CLDN18 VCAN B3GNT4 TREM1 PLAU GABRD TRPM3 GLIPR1 CD48 CCDC40 EPHB2 CRYBG2 EYA4 MYL10 MCF2L TSC22D2 CCRL2 NOD1 LY6G6C
DEFA4 MAP1A UBOX5 ZNF76 CEACAM5 ADORA3 SDHD DNAI4 CACNB1 ALOX5AP ARTN ZNF682 SLCO1C1 FPR2 FOSL2 HOXA10 CLTA SLC11A1 FABP4 LDB3 PRKCB SYN2 WAS MAPK8IP3 IRF2BP1
FBXO31 COBLL1 MAOB SLCO2A1 MUC5AC TNN HOXB3 QTMAN MRPS12 SH3GL3 TCN1 KSR1 PLD1 ALK C1RL H1-5 BAIAP3 PICK1 VWA5A COLEC11 DIO2 DEFB126 SFRP4 KIF25 NKX2-5
CCNG2 HTR3A IGFBP5 TGM4 SH2D3A CCKBR MOBP MAN1A2 WSCD1 TREM2 ACP3 FCGR2A TAPBP XAF1 LLGL1 KIF21B ELK3 CEND1 PCDHB6 CASP4 FRMD4B CDKN1C SCNN1G TUBA3C

Decreased expression (98):
- A1CF (APOBEC1 complementation factor)
- AFAP1 (actin filament associated protein 1)
- ARID3B (AT-rich interaction domain 3B)
- ARMCX2 (armadillo repeat containing X-linked 2)
- ATAT1 (alpha tubulin acetyltransferase 1)
- BTF3P11 (basic transcription factor 3 pseudogene 11)
- CD82 (CD82 molecule)
- CHRM3 (cholinergic receptor muscarinic 3)
- CRIP1 (cysteine rich protein 1)
- DECR2 (2,4-dienoyl-CoA reductase 2)
- DIXDC1 (DIX domain containing 1)
- DNAJA4 (DnaJ heat shock protein family (Hsp40) member A4)
- EFNA3 (ephrin A3)
- ERN2 (endoplasmic reticulum to nucleus signaling 2)
- F2R (coagulation factor II thrombin receptor)
- FAM131A (family with sequence similarity 131 member A)
- FAN1 (FANCD2 and FANCI associated nuclease 1)
- FBXL7 (F-box and leucine rich repeat protein 7)
- FER (FER tyrosine kinase)
- FLJ22184
- GFI1 (growth factor independent 1 transcriptional repressor)
- GJA8 (gap junction protein alpha 8)
- GLS2 (glutaminase 2)
- GMPR (guanosine monophosphate reductase)
- GNA14 (G protein subunit alpha 14)
- GPR27 (G protein-coupled receptor 27)
- GRPR (gastrin releasing peptide receptor)
- HDAC11 (histone deacetylase 11)
- HERC3 (HECT and RLD domain containing E3 ubiquitin protein ligase 3)
- HMGN5 (high mobility group nucleosome binding domain 5)
- HOXA4 (homeobox A4)
- HOXB2 (homeobox B2)
- HOXC8 (homeobox C8)
- INO80D (INO80 complex subunit D)
- INPP1 (inositol polyphosphate-1-phosphatase)
- JHY (junctional cadherin complex regulator)
- KBTBD11 (kelch repeat and BTB domain containing 11)
- KIAA0319L (KIAA0319 like)
- KLF11 (KLF transcription factor 11)
- LINC00597 (long independently transcribed non-coding RNA 597)
- LMO2 (LIM domain only 2)
- LRRC61 (leucine rich repeat containing 61)
- LYPD1 (LY6/PLAUR domain containing 1)
- LZTS3 (leucine zipper tumor suppressor family member 3)
- MAB21L4 (mab-21 like 4)
- MANBA (mannosidase beta)
- MANSC1 (MANSC domain containing 1)
- MED9 (mediator complex subunit 9)
- MEFV (MEFV innate immunity regulator, pyrin)
- MORC3 (MORC family CW-type zinc finger 3)
- MTHFD2L (methylenetetrahydrofolate dehydrogenase (NADP+ dependent) 2 like)
- NALF1 (NALCN channel auxiliary factor 1)
- NALF2 (NALCN channel auxiliary factor 2)
- NDE1 (nudE neurodevelopment protein 1)
- NPTX1 (neuronal pentraxin 1)
- NT5E (5'-nucleotidase ecto)
- NXPH4 (neurexophilin 4)
- OVOL1 (ovo like transcriptional repressor 1)
- PADI1 (peptidyl arginine deiminase 1)
- PDE6B (phosphodiesterase 6B)
- PDE8B (phosphodiesterase 8B)
- PDK4 (pyruvate dehydrogenase kinase 4)
- PITX2 (paired like homeodomain 2)
- PLA2G3 (phospholipase A2 group III)
- PMCH (pro-melanin concentrating hormone)
- PRSS53 (serine protease 53)
- QPCTL (glutaminyl-peptide cyclotransferase like)
- RAB30 (RAB30, member RAS oncogene family)
- RAPGEFL1 (Rap guanine nucleotide exchange factor like 1)
- RCAN3 (regulator of calcineurin 3)
- RRAGB (Ras related GTP binding B)
- RSF1 (remodeling and spacing factor 1)
- RUNDC3B (RUN domain containing 3B)
- S100A9 (S100 calcium binding protein A9)
- SAYSD1 (SAYSVFN motif domain containing 1)
- SLC38A12 (solute carrier family 38 member 12)
- SLC7A2 (solute carrier family 7 member 2)
- SSTR4 (somatostatin receptor 4)
- STRN (striatin)
- SULT4A1 (sulfotransferase family 4A member 1)
- SYNC (syncoilin, intermediate filament protein)
- TGFBR3 (transforming growth factor beta receptor 3)
- THOP1 (thimet oligopeptidase 1)
- TM6SF1 (transmembrane 6 superfamily member 1)
- TMC5 (transmembrane channel like 5)
- TMEM120B (transmembrane protein 120B)
- TMEM121 (transmembrane protein 121)
- TRABD (TraB domain containing)
- TRAPPC14 (trafficking protein particle complex subunit 14)
- TRIM5 (tripartite motif containing 5)
- TRMT13 (tRNA methyltransferase 13)
- TRPC5 (transient receptor potential cation channel subfamily C member 5)
- USB1 (U6 snRNA biogenesis phosphodiesterase 1)
- USP27X (ubiquitin specific peptidase 27 X-linked)
- ZNF205 (zinc finger protein 205)
- ZNF219 (zinc finger protein 219)
- ZNF446 (zinc finger protein 446)
- ZNF532 (zinc finger protein 532)

Gene list: azathioprine-5627
